Smyd4 Downregulation Hl-1 Shrna GSE113568 1
Mus musculus, Enrichr library RNAseq Automatic GEO Signatures Mouse

Study: GSE113568
Set type: genes differentially expressed between conditions of a GEO RNA-seq study

Up-regulated or higher (250):
9930111J21Rik2, Aars1, Acat1, Adgra2, Adh7, Adm2, AIM1, Ajuba, Aldh18a1, Aldh1l2, Aldh3a1, Ank, Ank2, Anxa5, Apcdd1, Aqp1, Aqp5, Arf6, Arhgap19, Arhgap27, Arrb1, Asap1, Asic1, Asns, Atf5,
Atp1a3, Atp1b1, Axl, Bcat1, Ca8, Cars1, Cavin1, Ccn4, Ccnd2, Cdh22, Cdhr1, Cdk5r1, Cdr2l, Cdsn, Cebpg, Cgnl1, Chac1, Chst1, Cldn15, Col1a1, Col1a2, Col4a1, Col4a2, Col4a5, Col4a6,
Col6a1, Col6a2, Col6a3, Cpox, Creb3l1, Creg1, Crim1, Cth, Ctnnal1, Ctsh, Cyb5b, Cyb5r1, Ddit4, Dennd2d, Dhx34, Dipk2a, Dlg5, Dnajc9, Dnph1, Dock8, Efnb2, Egr2, Ehd2, Eif3c, Eif4ebp1,
Elovl7, Epb41, Epha2, Epha4, Ephb2, Ephb3, Eprs1, Ero1a, Esd, Extl1, F11r, F2r, Fads1, Fads2, Fam20a, Fat2, Fbln5, Flt1, Fth1, Ftl1, Fuca2, Fzd2, Fzd4, Fzd6, G0s2,
G6pdx, Galnt10, Gars1, Gcat, Ghitm, Glrp1, Gpr141, Gpt2, Gstm1, Gstp1, Gulp1, H1f0, H1f10, H2-T23, H2ax, H2az1, H3f3b, Hid1, Hmgn2, Hs6st1, Iars1, Igfbp6, Ighv7-1, Igsf8, Ildr2,
Itga6, Itgb3, Itgb7, Itpr2, Jdp2, Jup, Kcnab2, Kirrel3, Klhdc8a, Klhl22, Krt14, Krt19, Lama1, Lamb3, Lbr, Loxl4, Lss, Madd, Maf, Mal, Mars1, Mcm5, Mcu, Megf10, Mgat3,
Micu1, Msln, Mtap, Mtcl1, Mthfd1, Mthfd1l, Mthfd2, Nab2, Nars1, Ngf, Npnt, Nptxr, Nqo1, Nrp1, Nrp2, Oaf, Olfm1, Olfml3, Pacrg, Pcdh19, Pck2, Pcolce, Pde2a, Pdgfrb, Pdk4,
Pdlim2, Pdzd7, Peg10, Phf10, Phgdh, Phospho1, Pla2g4a, Plxna2, Ppm1e, Prkca, Prnp, Prss23, Psat1, Psph, Ptbp1, Pgf, Lars1, Ralgps2, Rbm20, Rflnb, Rhbdd1, Rhbdf1, Rhox5, Rnd3, Sars1,
Scd2, Sema3e, Septin8, Serpinf1, Serpinh1, Shmt2, Slc12a7, Slc1a4, Slc1a5, Slc25a10, Slc29a1, Slc3a2, Slc48a1, Slc6a9, Slc7a11, Slc7a1, Slc7a3, Slc7a5, Slc9a9, Snx8, Sorbs3, Sp8, Sparc, Spart, Spon2, Stc2,
Tars1, Tdp1, Thsd4, Tinagl1, Tkt, Tln2, Tmem176a, Tmem176b, Tmem184a, Tmem72, Tnnt2, Tnrc18, Tnxb, Trib3, Trim37, Tspan8, Uap1l1, Vim, Vldlr, Wnt4, Xpot, Yars1, Zfp365, Zfp395

Down-regulated or lower (250):
A4galt, Abcc3, Ackr3, Acsl4, Acta2, Actn3, Adamts14, Adamts4, Adamts1, Adamts7, Adarb1, Adgrg6, Adgrl2, Aebp1, Aif1l, Akap12, Alox5, Alox5ap, Angptl4, Ankrd1, Ankrd13a, Ankrd33b, Anxa6, App, Arhgap42,
Asb5, Atp2b4, Basp1, Bcl2l11, Bgn, Bin1, Bnip3, Brinp3, C1s1, Carhsp1, Casp12, Casp4, Cbx5, Ccbe1, Ccl2, Ccl7, Cd44, Cd55, Cd82, Cdc42ep3, Cdh15, Cebpd, Cfh, Chrna1, Chrnd,
Col8a1, Colec12, Cp, Csnk1e, Ctsl, Cttnbp2nl, Cx3cl1, Cxcl1, Cxcl5, Dbn1, Dcn, Dcun1d5, Dpy19l1, Dtna, Dusp10, Dusp3, Lbp, Enpp1, Enpp2, Nbl1, Epb41l3, Ereg, Errfi1, Fabp5, Fgf7,
Fhl1, Flot1, Fn1, Fosl2, Furin, Gap43, Gas1, Rgs16, Gdnf, Glrx, Glul, Gpd2, Gpr137b, Grem1, Has2, Hhip, Hivep2, Hk2, Hspb1, Ier3, Ifitm3, Igfbp2, Igfbp5, Il13ra1, Il33,
Il4ra, Inhbb, Itga7, Itpripl2, Ivns1abp, Jam2, Junb, Kcnj2, Krt80, L1cam, Lama4, LHFP, Lifr, Lox, Loxl1, Lpin3, Lpl, Lrig1, Lrrk2, Ltbp2, Ly6a, Maff, Magea13, Map2, Map4k4,
Marcks, Marcksl1, Mgam, Mmp2, Mt2, Mtss1, Mvp, Myo1b, Myod1, Nefl, Nefm, Nes, Neurl1a, Nfix, Nfkb1, Nfkb2, Nfkbia, Nfkbiz, Nid1, Nkain1, Nmnat2, Notch1, Nr4a2, Nsg1, Ntn1,
Osbp2, Osmr, Otud4, Pde10a, Pdpn, Peg3, Pi15, Pkia, Plk2, Pnrc1, Ppp1r14c, Ppp2r5b, Prdx2, Prl2c3, Prrg4, Psd3, Ptk2b, Ptn, Ptpn22, Ptprf, Pxdc1, Rab32, Reep5, Relb, Riok3,
Cck, Rnf150, Rnf19b, Robo1, Rras, Rras2, Runx1, Saa3, Sbno2, Scara5, Sema4c, Sema4f, Sema6a, Sema7a, Serpinb9b, Serpine1, Aig1, Shc2, Sirpa, Slc11a2, Gda, Slc2a1, Slc39a6, Slc44a2, Slc7a2,
Slit2, Slpi, Sorcs2, Sox11, Sox4, Spry2, St3gal1, Stac2, Stat3, Stc1, Stmn2, Stom, Sulf1, Sytl2, Tagln, Tgfbr3, Thbd, Thbs2, Them6, Thsd7a, Tmem106b, Tmem123, Tmprss11b, Tmsb10, Tmsb4x,
Tnc, Tpm4, Tppp3, Trio, Trp53inp1, Trp53inp2, Tspan7, Ttc9, Tuba1a, Tubb2a, Tubb2b, Tubb3, Txnip, Ugcg, Ugdh, Vcam1, Vwa5a, Wdr36, Yap1, Zbtb38, Zc3h12a, Zfp52, Zfp704, Zswim4, Zyx
